Organism: Rattus norvegicus
Source: Enrichr library DrugMatrix
Set type: genes differentially expressed in rat or human cells and tissues after a compound
Resource: https://ntp.niehs.nih.gov/drugmatrix/

Up-regulated or higher (286):
Fmo5 Tor1a Esd Glod5 Msrb1 Emc3 Phb2 Hmox1 Mgst1 Cpt1a Tmem14c Cpq Eif5 Luc7l2 Cnpy3 Gys2 Fkbp11 Fgb Nqo1 Atp6v0b Mat2b Atp5mc1 Slc38a3 Ubl4a Suclg1
Hadh Sar1b Pc Cmbl Fetub Gnmt Pah Hspa5 Mvk C4bpa Ubl3 Minpp1 C18h18orf32 Dapk1 Sc5d Pcmtd2 Mrps5 Cops9 Apoa2 Agt Ephx2 Mpc1 Prkar2a Slc37a4 Cdo1
Sds Smad5 Rps15 Puf60 Vps29 Lamp1 Hspb8 Col18a1 Asgr2 Asic3 Aspg Psmd6 Nap1l4 Smim14 Jagn1 Rdh16 Psmd12 Itpa Nudt4 Alb Polr2c Slc25a3 Ppcs Hspa13 Tmem256
Cxcl1 Rexo2 Nubp1 Sdhd Slc22a18 Sert1 Apoa1 Lrp1 Pigr Spp2 Kgd4 Sec23b Ugdh Psma2 Serpind1 Retreg1 Ahcy Serping1 Hmga2 Plpp2 Mrps35 Farsb Mcee Lage3 Manf
Dio1 Rpsa Immt Gstp1 Mat1a Ube2g2 Mmp2 Dram2 Sdhb Rnf139 Nlgn2 Uso1 Capn15 Itih4 Tmed7 Gsr Serpina3n Pgk1 Bet1 Gne Apoa5 Hadhb Txn1 Gsta2 Slc7a9
Ptgis Sars1 Pabir1 Kdelr2 Creld2 Plau Lamtor2 Hmgcr Msmo1 Sult1a1 Selenop Popdc2 Rps3a Sigmar1 Tnfaip1 Ssr2 Pbld1 Atp6v1c1 Serp1 Sumo3 Emc2 Pla1a Tsku UGT1A6 Rarres2
Atp5mc3 Fabp1 Taldo1 Rtcb Eif4a1 Kmt2b Prodh2 Med1 Cyb5a Tnfrsf1a Gstt3 Hbs1l Banf1 C7h8orf82 Polr2i Rps17 Perp Pigu Akr7a3 Pef1 Cyp3a18 C3 Polg2 Rad23b Scn4a
Tp53i13 Nr1h3 Usp5 Wfdc2 Baat Acad8 Rcl1 Abcb11 Rnd2 Anapc2 Cyp7a1 Pccb Cisd1 Serpina3m Rab5if Vps51 Hspa8 LOC679725 Dnajc3 Ghdc Tnfsf12 Rpl39 Ppif Rps6 Gfm1
Psmd3 Mrps18b Ctsl Gbe1 Pts Sult2a1 Nupr1 Faap24 Hacl1 Uqcrc2 Adora3 Jade1 Rbis Inhbe A2m Eif3g Lurap1l Rraga F5 Mrpl16 Rpl18 Fam111a Serpina10 Tacr1 Inpp5f
Ldhal1 Sertad1 Ywhag Ddx1 Akr1a1 Gsta3 Pfdn1 Fth1 Tat Cavin3 Atp1b1 Prodh1 Tnfrsf9 Psmb10 Ppa1 Pet100 Acadvl Lamtor1 Maf1 Ung Cdc50a Cyp1a2 Kdelr1 Pnpla2 Selenbp1
Acadm Srm Marchf6 Akap4 Pecr Tsc22d1 Sec22b Pklr Eif2s2 Mrps23 Eif4g2 Btf3 Ak2 Psmb7 Micos10 Nptxr Kcna2 Tgoln2 Mag Tars1 Khk Uox Ldha Bsg Stat3
As3mt Sdf2l1 Rpl12 Pold4 Ibsp Actl6a Chst10 Gdf15 Tmem126a Trappc6a Nipsnap1

Down-regulated or lower (314):
Abcc2 Abcc6 Acaa1b Acaa2 Acads Acly Acox1 Acox2 Acp2 Acsl1 Acyp1 Adh1c Adh4 Adtrp Aif1 Ak3 Akr1c14 Akr1d1 Alad Alas1 Aldh3a2 Amacr Amfr Anapc5 Ang
Ankrd13c Ankrd46 Apcs Apoc1 Atp13a1 Atp5f1a Atp5mc2 Atp5pb Atp5po Avpr1a Azgp1 Bcap31 Bckdhb Bkgd Bola1 Btbd2 C13h1orf115 C1qb C1qc C2 C9 Ca3 Calm2 Camk1 Canx
Carhsp1 Cbr4 Ccl6 Ccz1 Cd14 Cd74 Cdc42 Cdh1 Cdip1 Ceacam1 Cebpa Cela1 Ces1c Ces1e CES5 Cfi Churc1 Cideb Clec4f Clpx Cmc1 Comt Cox7b Cpb2 Cr1l
Creg1 Crem Crot Csad Ctdsp1 Cth Ctsc Ctsf Cxcl12 Cxcl9 Cycs Cyp2a2 Cyp2c11 Cyp2c22 Cyp2c6 Cyp2e1 Cyp2f4 Cyp3a23-3a1 Cyp51 Ddc Decr1 Depp1 Desi2 Dhrs3 Dhtkd1
Diaph1 Dnase1l3 Dpys Dynll1 Echs1 Eef2 Egfr Ehhadh Enpep Ephx1 Erlin1 Ethe1 F10 Fabp7 Fasn Fbxo9 Fbxw5 Fcgrt Fh Ftcd Furin G0s2 G6pc1 Galnt11 Gamt
Gclm Glul Grhpr Grpel1 Gstm1 Gucy1b2 Haao Hacd2 Hao2 Havcr1 Herpud1 Hibadh Hmgcs1 Hmgn1 Hnrnpk Hnrnpm Hp Hprt1 Hrg Hsd17b2 HSD3B Hsd3b7 Hspe1 Isca2 Kank1
Klkb1 Kynu Lamp2 Larp7 Lias Lipc LOC100125365 LOC100910973 Lsr Ltap1 Lyve1 Manba Maob Map2k5 Mbl1 Mdh2 Mfn2 Mgat4b Mgmt Mrfap1 Mrpl15 Mrps7 Mst1 Mtarc1 Mtarc2
Myd88 Myh9 Naxd Ncl-ps1 Ndufa3 Ndufb10 Ndufb11 Ndufb5 Ndufb8 Nedd8 Nfe2l2 Nfib Nipsnap3a Nit1 Nit2 Nme2 Nme3 Nnt Npm1 Nr1h4 Nrep Nsdhl Nudt7 Oas1k Orm1
Osgin1 Ostf1 Otc P4hb Park7 Paxx Pck1 Pdcd6ip Pdia3 Pemt Pex13 Pgrmc1 Plg Plpp3 Polr2g Pon1 Prdx4 Prelid1 Proc Psma4 Psma6 Psmb9 Psme1 Psme2 Psmg1
Ptgr1 Rab11a Rab38 Rbm25l1 Rbm8a Rbp1 Rcbtb2 Reep6 Retsat RGD1309362 RGD1564906 RGD1565157 Rhog Rida Rnase4 Rnaset2 Rnf10 Rnls Rnpep Rpl10 Rpl10a Rpl23 Rpl6 Rps11 Rps19
Rps20 Rps8 RT1-Da S100a16 Scp2 Secisbp2l Selenof Serpina3c Slc22a7 Slc25a30 Slc27a2 Slc2a2 Slc40a1 Slco1a1 Smim8 Smpd1 Snrpel1 Sod1 Sod2 Sorbs2 Sparc Sparcl1 St3gal6 Stac3 Stmn1
Stradb Sub1 SULT1C1 Sult1e1 Swi5 Tagln2 Tcp1 Tent2 Tgm2 Thada Timm23 Timm8a1 Tmbim6 Tmem176a Tmem218 Tmem50a Tmem53 Tpsb2 Tpt1 Tsen34 Tspan12 Txnip Tyrobp Ugp2 Unc5a
Upb1 Urah Urod Use1 Vdac2 Vdac3 Vtn Washc3 Wbp1l Wbp2 Xirp1 Xpo7 Xylb Zfp36l1

Set: Lead(IV) Acetate-600 mg/kg in Saline-Rat-Liver-0.25d
